Organism: Homo sapiens
Source: Enrichr library Old CMAP
Set type: genes differentially expressed after treatment with a drug or compound
Resource: http://www.broadinstitute.org/cmap/

Up-regulated or higher (100):
SLC17A7, DOCK6, CEP295, STAB1, POFUT1, SEMA5A, S100A8, EDA, TAS2R1, KRT4, YPEL1, DMP1, MCFD2, CYP4F8, PODNL1, COL21A1, KANK1, DYM, TBX3, SCN5A, PADI3, PID1, AQP6, CYP2B6, RBFOX1,
LOC730227, EDN1, FLOT1, H1-3, SAYSD1, SBNO1, MR1, NR2E3, ZNF613, SZT2, EPHB2, RHAG, COL13A1, S100A7, GPR135, PARP11, PRKACA, LILRA5, APAF1, RNF5, PTGDS, LAMB4, MMP27, NFKBIL1, DCT,
BCL2L10, FYN, OGA, SLC35G2, MORN1, COL4A2, HS3ST1, ALDH1L1, GRK5, CEACAM1, CIB2, FRMD8, CDK19, FUT4, POLL, ZXDB, HES2, COL8A2, ZNF639, SRPK3, ELOVL2, DRC11, TRIM3, GPR35, DNAJC28,
CFDP1, PLEKHF1, CCL21, TRIM38, EMID1, BMP6, NTRK2, NRF1, INTS3, CFLAR, CACNA1H, PAX5, GRIP2, MEF2D, KCNN1, SMARCA2, LAMP1, LAMA4, FYB1, ABI2, MTHFR, YES1, AADAC, KLF12, LRRFIP1

Down-regulated or lower (100):
OSGIN1, GPRC5D, RAB11FIP5, ITGA5, C11orf21, WNT10B, CYP2B7P, TMEM51, BRAF, CRMP1, OLFML2A, HOXA4, PCOTH, RNF126P1, LHX3, ADM, CHML, PITX2, ADGRE1, EPX, SLC12A7, SERPINF1, FAM131A, HDAC5, CBL,
HELZ, MX1, HEY2, ZBTB48, AP1S1, ENTPD3, FOXI1, FLJ22184, LIMS2, LOC100288671, HAMP, FGD1, SMPDL3B, PIP5K1C, TET3, ZBTB25, CD8A, CDC42EP1, RIN1, ZNF37BP, MRPL41, OCA2, FMOD, LOC100293559, PIP5K1A,
SAP30L-AS1, NEUROD1, FBXW4P1, AUTS2, SSTR4, GNL1, PLSCR4, ITIH2, DBF4B, CPB1, GAMT, ERN2, HERC3, CLDN1, HDAC11, NOS1AP, PDPR, MAP3K1, ABCA7, ARR3, TCN1, SKIC2, FAM76A, CRY2, KLF3,
PLEKHO2, PLD2, ONECUT1, TYRP1, SETD1A, ZNF787, FANCE, STK16, ZNF551, ACSBG2, GMPR, COPG2IT1, BATF, PTPRM, ELSPBP1, B3GNT2, RHBDD3, TRIM21, RHOBTB2, PCDHA5, ERCC2, CPA4, ZNF282, ALS2CL, DDX6

Gene list: levothyroxine sodium-4150
